Gene list: cimetidine-1464
Species: Homo sapiens
Database: Harmonizome dataset CMAP Signatures of Differentially Expressed Genes for Small Molecules
Set type: small molecule perturbation
Association: gene-small molecule associations by differential expression of gene following small molecule perturbation
Measurement: gene expression by microarray

Increased expression (100):
AAGAB, AAMDC, ACTN4, ALDH4A1, APBA2, APP, ARC, ARHGEF11, ARTN, ASB1, ASIC3, BCAS1, BTRC, CAMK2B, CAMSAP1, CBFA2T2, CD200, CDK5R1, CEP152, CLCF1, CREBZF, DCAF4, DMPK, ESR1, FBXL7,
FBXW10B, FLOT1, GOSR1, GOSR2, GPATCH3, GPR137, GREB1, GRSF1, GSPT1, HDAC11, HHEX, HIF1AN, HLA-DMB, HLCS, HNRNPA0, HOXC10, HPX, IGSF1, ITPR1, KCNH2, KDM6A, LAMB2, LMAN1, LRRC61, LTBP1,
MAGOH2P, MBD1, MCM3AP, METTL5, MOCS1, MST1, MTCL2, MTMR1, MUL1, NGLY1, NME5, NNT, NOAZFP, PAX5, PCM1, PLEKHF1, PORCN, PPAT, PRKD3, PRNP, PRODH, PSMD11, PTGDS, PTPN22, RPS9,
SCAPER, SENP5, SIK3, SLC15A2, SLC17A2, ST3GAL5, STK10, STK17B, SUPT6H, TBX5, TENT5C, TMOD1, TNFAIP2, TRPV1, U2AF2, UBE2D2, USP34, VN1R1, WIPF1, XKR8, XYLT1, ZNF134, ZNF362, ZNF609, ZW10

Decreased expression (97):
CIDEC ALOX12P2 FBXW12 RNF19A EPPK1 USP36 DDX54 BICRA ERN1 ZNF442 SLC31A2 TSC22D4 VASH2 HERC6 GNG4 SLC2A6 RAD54L2 FGD1 SIGLEC15 ZNF573 IDI2-AS1 L2HGDH H2AC14 PAQR6 PACS1
DUSP8 ARAP1 ATP8B2 NOTCH1 PRR4 DNMT3A GABRB2 SYCP2 FBXW7 ERN2 SLC7A9 HP1BP3 SLC9A2 PCBP4 PLA2G3 KLHL25 ZNF428 GUCY1B2 FADS2 PHEX VEGFB PTCD2 LTBP2 GNG7 C19orf73
IRF1 ABHD14A DAPP1 LINC00339 CHKB CYP17A1 VPS9D1 TCTA TNFRSF11A PCSK7 GINS4 CCZ1B H2AC17 GRTP1 ZNF350 CST6 XRCC2 PCDHB13 DSCAM CAPN5 RBFOX1 SULT2B1 RNF39 LOC390998 RHBDD3
PARP12 RAB3IL1 CTDP1 SH2D4A KCNN4 ZNF816 LRP3 PIP5K1A CENPO ZNF747 PCDHA9 B9D2 SLC22A14 SLC25A21 PATJ HIRA LRP2 PIK3R2 TTLL1 ZNF423 CYP20A1 MON1B
